Organism: Homo sapiens
Source: Enrichr library LINCS L1000 Chem Pert
Set type: genes differentially expressed after treatment with a drug or compound
Resource: https://clue.io/

Up-regulated or higher (72):
GAPDH DYNLL1 CPOX CASKIN2 IL13RA1 HESX1 ARMH3 AAK1 C1orf35 C6orf62 ATF4 ZNRF4 CHCHD7 USP22 ESRRA CCDC22 ZNF839 CPNE6 FAM184A ADAMTS9 KAT6B DHRS12 BAHD1 ASS1 BMP10
ZYX ZNF93 AOAH ARPP19 ZNHIT3 SGF29 UFM1 BLOC1S1 ZNF84 POLR1HASP GCAT ARL2BP CPNE3 ATP6V1C1 BIN3-IT1 ZNHIT1 EIF5A RAB11FIP2 EGR4 ZPBP ZSCAN12 DOK4 HEMK1 ASMT HBB
FN1 PIP4K2B ZSCAN16 ZP2 EPOR ZZEF1 APBA1 ZRSR2 ABHD5 NET1 DENR APEH DECR1 CASP10 AMACR DNAH3 CREM EHD1 BLK ITGAE BLNK THAP11

Down-regulated or lower (66):
- ATOSB (atos homolog B)
- BAG3 (BAG cochaperone 3)
- BMP15 (bone morphogenetic protein 15)
- CD40 (CD40 molecule)
- CEBPZ (CCAAT enhancer binding protein zeta)
- CMAS (cytidine monophosphate N-acetylneuraminic acid synthetase)
- COPS7B (COP9 signalosome subunit 7B)
- COPS8 (COP9 signalosome subunit 8)
- DPF2 (double PHD fingers 2)
- DR1 (down-regulator of transcription 1)
- DTNB (dystrobrevin beta)
- DYNLT3 (dynein light chain Tctex-type 3)
- FAM234B (family with sequence similarity 234 member B)
- FPGS (folylpolyglutamate synthase)
- GAPDH (glyceraldehyde-3-phosphate dehydrogenase)
- GJB3 (gap junction protein beta 3)
- IDUA (alpha-L-iduronidase)
- IGF1R (insulin like growth factor 1 receptor)
- IL17RB (interleukin 17 receptor B)
- INF2 (inverted formin 2)
- ITGA2B (integrin subunit alpha 2b)
- KCNJ12 (potassium inwardly rectifying channel subfamily J member 12)
- KCNK7 (potassium two pore domain channel subfamily K member 7)
- KIAA0319L (KIAA0319 like)
- KIF17 (kinesin family member 17)
- KLHL26 (kelch like family member 26)
- KLHL9 (kelch like family member 9)
- KRT6B (keratin 6B)
- LAMP2 (lysosome associated membrane protein 2)
- MAP2K2 (mitogen-activated protein kinase kinase 2)
- MARS1 (methionyl-tRNA synthetase 1)
- MEIS3P1 (Meis homeobox 3 pseudogene 1)
- MPP3 (MAGUK p55 scaffold protein 3)
- MTMR7 (myotubularin related protein 7)
- NBR1 (NBR1 autophagy cargo receptor)
- NCR3 (natural cytotoxicity triggering receptor 3)
- NPR2 (natriuretic peptide receptor 2)
- NPRL3 (NPR3 like, GATOR1 complex subunit)
- NR0B1 (nuclear receptor subfamily 0 group B member 1)
- NR0B2 (nuclear receptor subfamily 0 group B member 2)
- NR3C1 (nuclear receptor subfamily 3 group C member 1)
- NRTN (neurturin)
- OR2J3 (olfactory receptor family 2 subfamily J member 3)
- OSBPL1A (oxysterol binding protein like 1A)
- PIGF (phosphatidylinositol glycan anchor biosynthesis class F)
- PPP2R5D (protein phosphatase 2 regulatory subunit B'delta)
- PRKCI (protein kinase C iota)
- PRPF18 (pre-mRNA processing factor 18)
- PRR5 (proline rich 5)
- PTPN21 (protein tyrosine phosphatase non-receptor type 21)
- PTPRJ (protein tyrosine phosphatase receptor type J)
- RELB (RELB proto-oncogene, NF-kB subunit)
- RTN3 (reticulon 3)
- SHTN1 (shootin 1)
- SIGLEC8 (sialic acid binding Ig like lectin 8)
- SNHG20 (small nucleolar RNA host gene 20)
- SOS2 (SOS Ras/Rho guanine nucleotide exchange factor 2)
- SPICE1 (spindle and centriole associated protein 1)
- STMN1 (stathmin 1)
- SYNRG (synergin gamma)
- TALDO1 (transaldolase 1)
- TANC2 (tetratricopeptide repeat, ankyrin repeat and coiled-coil containing 2)
- TGFB1 (transforming growth factor beta 1)
- TNFRSF25 (TNF receptor superfamily member 25)
- YTHDF1 (YTH N6-methyladenosine RNA binding protein F1)
- ZNF821 (zinc finger protein 821)

Gene set: CPC006 RMGI 6H-endo-iwr 1-10.0
